Set: Generation Lsk Epcam Zeb1 GSE154615 1
Species: Mus musculus
Database: Enrichr library RNAseq Automatic GEO Signatures Mouse
Study: GSE154615
Set type: genes differentially expressed between conditions of a GEO RNA-seq study

Up-regulated or higher (250):
Rcn3, Palld, Tnip3, Slc23a2, Mrtfb, Ccdc136, Marveld2, Tmem121, Sertad1, Serpinb9, Tbxas1, Parp12, Uba7, Rigi, Acer2, Crb3, Fnbp1l, Calcoco1, Spint1, Mpl, Cxxc5, Lcp2, Rbp1, Lsr, Tnfrsf18,
Slc2a3, Atp2a3, Ptgs1, Gpx7, Pdlim2, Ltb, Arhgef16, Nrip1, Nfatc1, Arhgap25, Prkch, Bspry, Rab37, Lax1, Zcchc18, St14, Twsg1, Pkd1, Efcab14, Gabbr1, Robo4, Card19, Ldhb, Smarca2, Trim34a,
Galnt12, Nrxn1, Rbpms, Eya2, Armc3, Cfc1, Lrrc49, Nfatc2, Irf2, Acox1, Gsta4, Plekho2, Afdn, Capg, Apbb2, Eps8l2, Mprip, Wfdc2, Gvin-ps6, Cytip, Tgtp1, Sgsh, Kdf1, Fchsd2, Fchsd1,
F11r, Ccdc149, Srebf2, Sdc4, Epcam, Rnf122, Npr2, Nab2, Faah, Prkd2, Sla2, Dennd2d, Spp1, Lck, Glul, Vegfc, Def8, Chd3, Carmil2, Dennd1c, Hlf, Prkcq, Cimap1b, Snhg11, Mfng,
Tmem191, Trim47, Maged2, Etv3, Gm20605, Mpzl1, Ctsw, Shisa5, Gimap6, Gstk1, Sorbs3, Mamdc2, Cltb, Plekha2, Pld3, Arhgap31, Cyp4v3, Hdgfl3, Cyp2j9, Map3k9, Alcam, Trp53i13, Mcoln2, Scx, Marveld1,
Pbx1, Ctla2b, Cd274, Hacd4, Peli1, Utrn, Sgms1, Cyp2j6, Cers4, Armcx1, Tie1, Gbp2, Dnmbp, D630039A03Rik, Dock2, Col4a2, Pnck, Arhgef40, Maml2, Ube2l6, Cd200, Arhgap8, Adgrg1, Eps8, Cd9,
Prkag2, Acap1, Mov10, Apobr, Ets1, Arap1, Ppfibp2, Pear1, Clec1a, Sh3bp2, Tsc22d1, Gm5111, Krt18, Smim10l2a, Col4a1, Upp1, Crispld1, Rras, Hgfac, Gimap5, Rasal3, Nfat5, Osbpl1a, Tgm2, Khnyn,
Plekha5, Osgin1, Irgm2, Kctd10, Atp2b4, Anxa5, Meis1, Enho, Trp53bp1, Nceh1, Prdm16, Bin2, Nbeal2, Dkkl1, Fgfr1, Msi2, Pdzk1ip1, Hoxa10, Spns2, Il18, Pde4b, Itih5, Mecom, Antxr2, Irf6,
Fam187b, Angpt1, Dok2, Gata3, Cltrn, Gm973, Vipr2, Itm2a, Rhof, Sgce, Plscr4, Sytl1, Chrnb1, Cdcp1, Gimap1, Pglyrp2, Rpgrip1, Patj, Phactr2, Arhgef6, Hmgn3, Samd9l, Adgrl4, Gnpda2, Retreg1,
Gstt1, Tsc22d3, Lgals8, Stxbp4, Klc3, Aldoc, Rasgef1b, Ctla2a, Nynrin, Frmd4b, Grb7, Krt8, Fstl1, Gng11, Gcnt2, Npdc1, Plcb2, Coq8a, Septin1, Gdi1, Myct1, Serpini1, Rgs3, Bcam, Itga3

Down-regulated or lower (250):
1700020L24Rik, 2610318N02Rik, Aarsd1, Abcf2, Abhd11, Acsl6, Acy1, Adsl, Agpat5, Alas1, Alg3, Amd1, Anxa3, Ap3s1, Asap1, Atp8b4, B4galnt1, Bag1, Bccip, Blvrb, Bop1, Bud23, Bysl, C1qbp, C1qtnf12,
Ca1, Calr, Canx, Carnmt1, Ccdc86, Ccne1, Cct5, Cct7, Cd300lb, Cdc34, Ces2g, Chchd10, Chchd3, Chchd4, Chlsn, Cinp, Cldn15, Clec7a, Cnn3, Cpa3, Crip2, Csf1r, Csnk2b, Cst7, Ctse,
Cx3cr1, Cyc1, Ddx39a, Ddx41, Ddx49, Dohh, Dram1, E2f4, Eef1d, Eef1e1, Eif1ad, Eif2s1, Eif3g, Eif3j1, Eif4e2, Elane, Ephx2, Ero1a, Etf1, F13a1, Faap24, Fam241a, Farsa, Fcer1g, Fcgr3,
Fdx2, Ftsj1, G6pdx, Gart, Gatm, Get4, Glrx5, Gm10053, Gml2, Gmps, Gna14, Gng12, Gorasp2, Gpatch4, Grwd1, Gspt1, Gsto1, Gypa, Hars1, Hdc, Hk3, Hmbs, Hp, Hras, Hspa4,
Hspd1, Htra2, Idh1, Idh3a, Ifrd2, Igsf6, Il1rl1, Il31ra, Imp4, Isyna1, Kdg4, Klf1, Kmt5a, Lap3, Dld, Lrrc59, Lsm12, Ltb4r1, Lyar, Mak16, Mapkapk2, Mapkapk3, Mcrip2, Memo1, Minpp1,
Mipep, Mns1, Mogs, Morf4l2, Mphosph10, Mpo, Mpv17l2, Mrgpra2b, Mrpl12, Mrpl30, Mrpl36, Mrpl37, Mrpl38, Mrps15, Mrps18b, Mrps22, Mrps26, Mrps27, Mrps5, Mrto4, Ms4a2, Ms4a3, Mt1, Mtfp1, Mydgf,
Ncln, Necap2, Nhp2, Nifk, Noc4l, Nolc1, Nop9, Nubp2, Oaf, Odc1, Ola1, Palm, Pgls, Pgp, Phb2, Pno1, Pnpt1, Ppan, Ppat, Ppp1r14b, Prdx3, Prelid3b, Prtn3, Psmd6, Psmd7,
Ptdss2, Ptges2, Pus1, Pusl1, Rab44, Rangrf, Rars1, Rcc1, Rcl1, Recql, Rfc4, Rgcc, Rhd, Rpl7a, Rpn1, Rpn2, Rrs1, Rsl1d1, Ruvbl2, Scamp3, Sfxn1, Shmt2, Siglecf, Slc11a2, Slc25a39,
Slc39a7, Smn1, Spcs3, Sqor, Srm, Ssr1, Ssr3, Steap3, Stom, Stoml2, Strap, Supv3l1, Svbp, Taf10, Tbl3, Tcp1, Tfrc, Timcc, Timm23, Timm50, Timm8a1, Timm9, Tmem147, Tmem14c, Tmem229b,
Tmem97, Tomm22, Tomm40, Trem3, Tsfm, Ttll12, Tufm, Txn2, Txnl1, Ubash3a, Ube2m, Uck2, Utp14a, Utp4, Vapa, Wdr18, Wdr4, Wdr46, Wdr55, Wdr75, Yars2, Ydjc, Zfp639, Zg16, Znrd2
